Nr4a2 OE mouse GSE3571 sample 3121
Mus musculus, Enrichr library Gene Perturbations from GEO

Study: GSE3571
Set type: genes differentially expressed after knockdown, knockout, mutation or overexpression of the named gene
Resource: http://www.ncbi.nlm.nih.gov/geo/

Up-regulated or higher (282):
Ldha, Ei24, ADSS, Cox7a2, Sec61a1, Eftud2, Taf1d, Ndufv1, Hexa, Ganab, BC094435, Eif3d, Rps23, Gsn, Fkbp4, Fkbp9, Fabp7, Slc25a17, Psmd3, Gm10845, Mogs, Serpine2, Prkcsh, Pfkm, Fbl,
Zfp706, Gja1, Pkm, Pfkl, Snu13, Uqcrc1, Polr2g, Ubb, Srebf1, Dip2b, Hsp90ab1, Cct7, Cog6, Erdr1x, U2af1, Igf2bp2, Zfp326, Traf4, Smad1, Dck, Ubc, Hsd17b12, Fasn, Ran, Cnbp,
Gps1, Maea, Cct4, Azin1, Spdl1, Hnrnpa2b1, Lmo4, Atf1, Ppia, Ssr3, Eef1a1, Imp3, Npm1, U2af2, Chordc1, Eef2, Tubb5, Rab5c, Rpl3, Csnk1d, Bltp2, Gm11353, Hk1, Atp5if1, Skic8,
Cdca7l, Kansl2, Ppic, Eif1b, Micos10, Gnai3, Hspa5, Actg1, Slc25a36, Rpsa-ps10, Rangap1, Cct8, 6430706D22Rik, Plscr1, Tram1, Bmyc, Anln, Strap, Ak2, Top2a, Cd9, Aplp2, Kitl, Tuba1b, Dcps,
Erh, Rpl7, Ero1a, Htra2, Lypla2, Aatk, Amd2, Itga6, Kdm3a, GM19286, Snx1, Cdc45, Papss1, Pes1, St3gal5, Uhrf1, Pgm2, Impdh2, Jpt1, Ddx5, Gaa, Grina, Ccnb2, Sem1, Laptm4b,
Cdc37, Pold2, Mcm4, Rpa1, Pcbp2, Prpf8, Arhgap39, Srsf6, Hsp90b1, Elovl5, Pcbp1, Pgk1, Hmga2, Adk, Ubr4, Gapdh, Plk3, Phb2, Eif4b, Eif3l, Fth1, Anxa5, Dcaf1, Dnajc7, Adsl,
Col4a2, Tmsb4x, Sox11, Kif23, Ly6e, Tmod3, Banf1, Ahcyl1, Rps6, Phf5a, Rps24, Dctpp1, Eno1b, Cdk1, Mcm2, Tmed2, Rac1, Cd200, Mcm7, Epn2, Fkbp2, Rpl13, Rad51ap1, Arl1, Btf3,
Marchf6, Stip1, Pabpn1, Ythdc1, Mrpl12, Plec, Arglu1, Polr2f, Eif2s3x, Serpina3n, Fkbp1a, Rpl8, Coro1c, Dnaaf10, Scarb1, Ccnd1, Racgap1, Rpl28, Rps16-ps2, Snrpg, Pdk1, F3, Zfp740, Retreg1, Pabpc1,
Rnaseh2c, Anapc5, Cox7c, Rgs14, Myo10, Col4a1, Ifrd2, Maf1, Ssrp1, Ptp4a3, Wsb1, Rps15a, Gng12, Tmpo, Rack1, Hnrnpll, Alyref, Rab26os, Usp34, Agpat5, Aco2, Rplp0, Tra2b, E330034G19Rik, Aup1,
Cdc6, Mat2a, Rps19, Rpl41, Gm6570, Tuba1c, Pfdn6, Mrpl51, Sdhd, Hmgn1, Ank, Serpinf1, Rsl24d1, Ppp1r14b, Txn2, Dnmt1, Hspa8, Cyc1, Arhgdia, Rpl37, Mfge8, Plp1, Lima1, Atp1b3, Dynlt1a,
Sat1, Cbfb, Ugdh, Dlst, Smc3, Cbx5, Eng, Ier3, Nudt4, Bsg, Spats2, Dusp6, St13, Srsf2, Ehmt2, Polr2m, Ctnnb1, Psma4, Rps2, Adcy6, Myh9, Art3, Apod, Tcf12, Nup85,
Cse1l, Tpi1, Eif4a3, Fkbp11, Eef1d, 5730408K05Rik, Septin7

Down-regulated or lower (318):
Ugt1a10, Hmgcs1, Commd6, Col1a2, Atp6v0e, Hsbp1, Atp5f1e, Trappc2l, Chd4, Prdx1, Itm2b, Ubl5, AI413582, Fabp5, Srp14, Timm17a, Cript, Smarcc1, Nr2f1, Adh7, Ppa1, Pdcd5, H2af-ps2, Col6a2, Gpr137b-ps,
Wdr77, Acyp1, Csrp1, Msmo1, Mycn, Sparc, Calm1, H2bc4, Dynll1, Lamp1, BC004004, H1f2, Taldo1, Gatm, Smdt1, Gadd45a, Rps27rt, Tmsb10, Cdk2ap1, Txn1, Pdap1, Sema3e, Padi2, Col6a1, Ndufab1,
Mapk6, S100a13, Ccz1, Ndufs5, Rxrb, Surf2, Wdr1, Use1, Arf1, Ndufa7, Uqcrh, Cryab, Rhob, Atp6v1g1, Tubb3, Pomp, Tubb6, S100a6, Sptssa, Psma3, Gm3724, Selenof, Pcdhga10, Lpar1, Mrpl43,
Ndufb3, Actr3, Mcam, Ndufb10, Itgb1, Epn1, Anxa2, Npc2, Ccl2, Atraid, Tsc22d1, Bri3, Tuba1a, Mef2d, Rhoq, Clta, Abcb4, Capns1, Degs1, Cdc42, Rars2, Unc50, Rabac1, Wdr83os, Ahnak,
Atp5c1-ps, Slc25a4, Selenok, Fdft1, Marcks, Arln, Ube2r2, Anxa6, Vps4a, Trp53inp2, Snrpc, Sdhc, Ech1, Hspb8, Ccna2, Lmna, Cox5b, Vps72, Marcksl1, Rnf181, Rnaset2a, Jun, Plekhb2, Rps10, Snx6,
Rps5, Gm7334, Rab34, Plp2, Gm12693, Ctsd, Psma6, Atp6v0e2, Ap2m1, Gstp1, Myl12b, Capza1, Cpne3, Alg2, Bud31, Nudt3, Brd4, Arl2bp, Atp5f1c, Tubb4a, Rsu1, Brk1, Ppp2r1a, Dynlrb1, Hdlbp,
Gabarap, Plin2, Fscn1, H3f3a, Atf3, Atp6v0d1, Sumo3, Cd81, Jund, Polr2j, Slc25a39, Vps29, Dnajc9, Arf4, Ly6c1, Clic1, Kdelr1, Vapa, Scpep1, Mff, Uqcrq, Lamtor4, Atp5pf, Pip4p2, Timp3,
Tgfbi, Hnrnpk, Cavin3, Ly6a, Dctn3, Lsm14b, Mrps14, Gsk3a, Txndc16, Psmd6, Emp3, Cox17, S100a11, Ccl7, Psme3, Atf4, Myl12a, Atp5f1a, Psmb3, Pnrc2, Ndufb11, Sqstm1, Naxe, Ctsb, Tnc,
Arpc1a, Nek7, Memo1, Atp6v0c, Cstb, Cops9, Ndufb9, Reep5, Stmp1, BC031181, Ndfip1, Lgals1, Dnajc8, Sec61g, Serinc3, Mrps21, Copa, Glmp, Gpc1, Prpsap1, Fto, Msn, Polr2a, Tubb3-ps1, Snai2,
Prl2c3, Phpt1, Llgl1, Atox1, Lrrc59, Add1, Eif4ebp1, Ndrg1, Rtraf, Psmd4, Hdgf, Dcaf12, Eif3j1, Rpl18, Slc6a6, Sf3a2, Rtn4, Fam120a, Snx3, Yipf1, Trim13, Eif3k, Dscaml1, Dbnl, H3f3b,
Sox10, Snrpe, Dstn, Angptl2, Gnai2, Pros1, Atp5po, Anp32b, Rab2a, Col3a1, Cdc20, Capzb, Hspd1, Serpinb6a, Mt1, Gng5, Msrb1, Psma2, Rpl36, Ndufs3, Elob, H2ax, Psmd8, Dbi, Cebpd,
Akirin2, Nt5dc2, Atp5mj, Gm10221, Surf4, Brox, Fxyd5, Cnn3, Ndufs2, Cnih1, Sec61b, Ndufc1, En1, Sdhb, Postn, Tagln2, B2m, Krtcap2, Gng10, Idi1, Ccn4, Stoml2, Clptm1, Gorasp2, Uqcr11,
Rab9, Ptms, Tradd, Rab18, Ubap1, Rps7, Rad23b, Tmem234, Esd, H3c14, Psmc6, Laptm4a, Glipr2, Sf3b6, Iars2, Syf2, Rragc, Mrfap1
